Procainamide (hydrochloride)_LS 180
Homo sapiens, Harmonizome dataset Tahoe Therapeutics Tahoe 100M Perturbation Atlas

Procainamide (hydrochloride) perturbation in LS 180 cell line (Tahoe Therapeutics)

Set type: drug perturbation
Association: gene-drug perturbation associations by differential expression of gene following drug perturbation
Measurement: gene expression by RNA-seq

Increased expression (100):
MUC6, TXNIP, GAPDH, FAM13A, RNF145, PABPC1, NDRG1, EZR, TNFRSF10B, ZNF292, KMT2E, RBPJ, RBM39, DSCAM, UBA6, MED13L, HSP90AB1, P4HA1, EREG, SETD5, PPP2R2A, PTBP3, FHIP1A, MDM2, NUP58,
PNISR, GOLGA4, WAC, ANXA1, DDIT4, PCBP2, USP3, RPS2, VEGFA, VMP1, RPS6, GPCPD1, ESYT2, RAB3GAP1, CCNL1, AREG, TFG, NPM1, FTH1, PTPRR, HNRNPA1, DHX15, SREK1, RPL21, RAB6A,
CTNNB1, CD46, NAMPT, CCNY, SRRM1, PTBP2, NCKAP1, USP6NL, DSPP, KDM6A, ARID4B, UBE2D3, ESRP1, GPRC5A, NEK7, RSRC2, FNBP1L, SPRED2, RLF, PNN, HELZ, LRRC1, MTF2, RELCH, RAB1A,
PUM1, PRRC2C, YTHDC1, RHPN2, BCLAF1, FOXJ3, OSBPL9, WDR43, ABHD17C, MIER1, PTPN12, ANP32B, TPM3, PELI1, ZNF654, LUC7L3, ZFAND3, ARHGAP12, ATP11B, GARS1, PDS5B, ADAM17, STAM, BNIP3, DERA

Decreased expression (100):
ATP1B1, CD55, HSP90B1, NPSR1, GMDS, FAT1, MYO1E, TPT1, AHNAK, EXT1, AGAP1, HSP90AA1, HSPA5, PTPRK, PTMA, ONECUT3, NALF1, VCL, ANTXR2, KRT18, KLF5, ACTG1, KRT8, GRIN2B, SLC35F3,
ALCAM, TPM4, LPP, EGFR, SMYD3, SPTBN1, POF1B, TMSB10, FHIT, PIGR, AGR2, PITPNC1, MAML3, CANX, PATJ, CEMIP, SLCO1B3-SLCO1B7, ASPH, SAMD5, BCAT1, PTPRB, PDE4D, HDLBP, CCND1, CCSER1,
GREB1L, SOX4, NEBL, PARD3B, RAD51B, CEACAM5, PALLD, SLC5A3, SLC38A2, HSPA8, DYNC1H1, SPTAN1, SAMD4A, DENND1A, CALR, RNF217, BTBD9, IMMP2L, F3, LOC112694756, TFF1, PDLIM5, ZBTB20, RPS24, B4GALNT3,
FOXP1, H1-0, MECOM, ZC3HAV1, DIAPH2, IER3, MPRIP, CUX1, ACTN4, SERPINE2, NFIA, TAS2R14, FRMD5, HNRNPA2B1, SH3D19, ARHGAP5, MYH14, ARHGAP6, HERC4, PSD3, CATSPERB, AEBP2, CYP3A5, FLNB, PRG2
